Gene set: BRD-K65404805_-666_MCF7_6.0_h_10.0_um
Species: Homo sapiens
Database: Harmonizome dataset LINCS L1000 CMAP Signatures of Differentially Expressed Genes for Small Molecules
Set type: small molecule perturbation
Association: gene-small molecule associations by differential expression of gene following small molecule perturbation
Measurement: gene expression by L1000 assay

Increased expression (69):
1060P11.3, ADAM19, ALOX5AP, ANXA6, ARHGEF2, ARHGEF6, ATP1B1, ATP2B4, CAPG, CHRDL1, CKB, CORO1A, COTL1, CRABP2, CXCL14, DCLK1, DDIT4, DEGS1, DHRS7, EDN3, EDNRB, EFEMP1, ENO2, F12, FBLN1,
FCGBP, FCMR, FXYD6, GDF15, GLRX, GNB5, GPRC5B, GSTA4, HSPB8, IER3, IFITM1, IGFBP2, ISG15, LAPTM4B, LAPTM5, LGALS1, MAOB, MATN2, MGST3, MLLT11, MSX1, MTSS1, NES, OLFM1, PALLD,
PCGF2, PTN, RAPGEF5, RGS10, RNASE4, RTN1, RTN2, S100A11, SCNN1A, SLC2A6, STMN2, SYNGR3, SYT1, TMSB15A, TNFSF10, TNNT1, TRIM2, UGCG, WFDC2

Decreased expression (42):
TFRC, ODC1, AKR1C3, PCDH9, CCL18, KRT16, SLC38A1, SULF1, DSP, HSPH1, SFN, DAPK1, SDC1, KRT17, GAREM1, H2BC8, NAT1, DDX21, POLR3E, COL1A1, LGALS3, FST, AKR1C2, KRT14, LYZ,
IFRD2, RRS1, PELI1, IGL, EIF5, UBXN8, KRT5, AKR1C1, LTBP1, PRKD3, KCTD12, GRWD1, TARDBP, GFOD1, COL10A1, PERP, THBS1
